Experiment: CREB1 KD MOUSE GSE17478 CREEDSID GENE 2158 UP
Species: Mus musculus (genes given as human orthologs)
Database: ChEA3 benchmark signatures
Content: genes that go up after a single transcription factor is knocked out, knocked down or overexpressed (GEO study)

Genes (346):
ACE, ACTA1, ADAM19, ADAMTSL2, ADCY7, AGMO, AHNAK2, AKIP1, ALDH1A1, AMOT, ANKRD28, ANXA3, APCDD1, APLNR, APOD, ARHGAP11A, ARHGDIG, ARHGEF37, ARL4C, ARL8A, ARRB1, ASL, ASPN, B3GALNT1, BCL2,
BEND4, BGN, BHLHE40, BICC1, BMP2, BOK, C2, C4B, CAMK2N2, CASP12, CCDC68, CCDC80, CCN2, CCN5, CCND1, CCND2, CD24, CD248, CD34, CD44, CD68, CD99, CDR2, CEBPA, CELA1,
CFAP36, CFH, CHRNB1, CILP, CKAP4, CKS2, CNKSR1, CNPY4, COL15A1, COL16A1, COL1A1, COL1A2, COL3A1, COL4A3, COL4A4, COL5A1, COL5A2, COL6A1, COL6A2, COL8A1, COLEC12, COMP, COMTD1, CP, CPEB1,
CREB1, CREB3L2, CRISPLD2, CRLF1, CRLF2, CSNK1G3, CSPG4, CTSZ, CXCL14, CYB561, CYB5R3, CYGB, CYTL1, DACT1, DAP, DCAF10, DDX3Y, DHPS, DKK3, DNM3OS, DPEP1, DPYSL3, DSE, DSEL, ECM1,
EFEMP1, EFHD1, EFHD2, EGR2, EGR3, EID1, ELN, ENAH, ENO2, ESM1, ETV5, F2R, FAM216A, FAT1, FBXL16, FGF18, FGF6, FGL2, FIBIN, FOXC2, FRZB, FSTL1, FSTL3, FXYD5, FXYD6,
GAS2L3, GASK1B, GDF15, GNAI1, GOLM2, GOLT1B, HACD4, HAUS8, HMGN3, HSPA2, IDI1, IFIH1, IFIT1, IFIT2, IFT122, IGF1, IGFBP4, IGFBP6, IGSF8, IL33, IL5, INHBB, INO80C, IRX5, ISLR,
ITGA8, ITGA9, ITGB8, ITGBL1, ITIH5, KCNJ14, KCNT2, KCTD17, KDELR3, KDM5D, KLHL6, KRT18, LCN2, LGALS3, LHFPL6, LILRB4, LMAN1L, LNX1, LOXL1, LOXL3, LRP11, LTBP2, LTBP4, MAFF, MAFK,
MAP1A, MATN2, MEDAG, MEOX1, MFAP4, MFAP5, MICAL1, MMP2, MSRB1, MXRA8, MYH7, MYL4, MYL9, MYO5A, NAALAD2, NAB2, NAGLU, NBL1, NIBAN2, NINL, NIPSNAP3B, NMRK2, NOX4, NPDC1, NPPA,
NPPB, NT5C, NUAK1, NUCB2, NUDT18, NUPR1, OAF, OLFML1, OLFML3, OSBPL5, P2RY6, P3H2, P3H3, PACSIN1, PAFAH1B3, PALM2AKAP2, PAMR1, PANX1, PCDHB9, PCOLCE, PCOLCE2, PDE3B, PDGFC, PDGFRL, PDK3,
PDLIM2, PDLIM5, PDPN, PENK, PHLDA1, PHLDA3, PHLDB2, PIK3R3, PLA1A, PLA2G4A, PLEKHA6, PLVAP, PMEPA1, PMP22, POLR1E, POSTN, PPCS, PRELP, PRG4, PRKAG2, PRMT2, PROCR, PSAT1, PSMB10, PTGER4,
PTGIR, PTGIS, PTGR1, PTGS2, PTPN9, PTPRN, QPCT, RAB27B, RAB31, RAB4B, RASA3, RASL11B, RBP1, RCAN1, RCN3, RGS10, RHOC, RHOU, RRAS2, RRP12, RTN4, S100A11, S100A4, S100A6, SCN1B,
SCN7A, SCUBE2, SDC4, SELENOM, SEPTIN5, SERPINE2, SERPINF1, SERTAD4, SFRP1, SFRP2, SHC4, SHISA3, SLC10A3, SLC22A4, SLC38A1, SLC40A1, SLC41A2, SLC6A15, SLC7A5, SLITRK4, SNX10, SPP1, SPSB4, SRPX2, ST6GALNAC4,
SULF1, SVEP1, SYN2, SYNM, SYNPO, SYNPO2L, TCHH, TFRC, TGFB1I1, TGFB2, TGFB3, TGFBI, THBS3, THBS4, THSD7A, TIMP1, TMEM14C, TMEM176A, TMEM237, TMEM45A, TMEM62, TNFRSF12A, TNFRSF1A, TNXB, TRIL,
TRIM47, TRPS1, TSPAN17, TSPO, TTR, TUBB2B, UBA5, UBE2QL1, UBE2T, UBTD2, UCHL1, UGT1A10, UPP1, UTY, VAT1, VGLL2, VGLL3, VIM, VIT, VWA1, ZDHHC2
